CRCGN017_MCF10A.WT.HP_24H:O08
Homo sapiens, Harmonizome dataset Carcinogenome Chemical Perturbation Carcinogenicity Signatures

cytembena 33.44 um perturbation at 24 h in MCF10A.WT.HP (Carcinogenome)

Set type: small molecule perturbation
Association: gene-small molecule perturbation associations by differential expression of gene following small molecule perturbation
Measurement: gene expression by L1000 assay

Increased expression (592):
CASP2, WIF1, HMOX1, ABCC5, HBA1, INPP4B, SQSTM1, GLRX, TXNRD1, HBB, RBBP5, SLC37A4, ABCB6, NUCB2, ABHD4, IKZF1, ABCC2, GSR, SSR3, NOSIP, PPP2R5E, OSGIN1, CTSL, SNCA, CDPF1,
PGPEP1, RAP1GAP, EIF2S3, ALAS1, CYP4F11, UBE4A, CYTL1, GPX2, NUTF2, MDM4, LRP10, STT3A, NQO1, NUDT9, SLC35F6, BLVRB, CABYR, CCND3, GCLM, MTA2, ZNF91, TRIM16, IFI6, AKR1C1, KEAP1,
PPP3R1, THRAP3, NCOA3, SORL1, OSTF1, CBR3, STAT2, DGKG, CEPT1, ZMAT3, FCGR1A, ADAM17, UGDH, GLTP, HAMP, GPC1, SEPHS2, ANGPTL4, SOD1, MAX, SBNO1, HNRNPL, FYB1, CHPF2, HGD,
CLU, ZNF286A, DMTN, HSPB8, MKLN1, ABCC1, GCLC, ABCG2, DHRS2, CNPY4, ARPC4-TTLL3, HNRNPH1, MMP1, SERPINE1, TNFRSF1A, EIF2B5, RAB11FIP5, PUS3, PTPRS, MSX2, CPT1A, SLC20A2, TIMM10B, RGN, ERN2,
HP1BP3, SFXN1, GABARAPL1, ST8SIA4, BCAS4, ATP6V0B, CD53, AKR1C3, FUT7, B4GALNT1, TP53I3, CYP4F3, PM20D1, ACSS3, PRR13, ZMPSTE24, LPCAT3, LSM14B, TESC, FKBP14, EI24, EVX1, STK32B, UNKL, AKR1C4,
RELB, LAPTM5, SCAF11, HECTD3, LSG1, ACSM5, STK10, NAP1L4, CEMIP2, KMT5A, ESF1, ZFP36, CNRIP1, NME6, PPP1R11, SMIM10L1, TRPV4, CD163, AKIRIN1, PCDHB16, EIF5AL1, TALDO1, VPREB1, CP, GCNT3,
ETFB, STRN3, FOXO4, MICB, AKIP1, AOAH, IRAK4, CCL16, TFRC, DDX5, MSX1, CTSB, BTN3A1, DHRS7, SLC7A11, MLLT11, DUX4, CTNNB1, PSMC5, LHX2, SEC62, CSRNP3, ISCU, BATF, ANKRD40,
ADM, MUC3B, UPK1B, LY6G5C, CDK9, SLC31A1, RHOG, CEACAM6, NALF2, FECH, CYP4F2, ALG3, TMBIM1, IGFBP1, IL2RG, TNFRSF10B, SPRING1, HPR, TP53BP2, ENTPD3, WFS1, ATP7B, RNF114, LBP, ABHD17B,
ZNF281, FAM110B, ATP6V1A, CYP1A1, APLNR, LPO, ALAS2, WBP1L, ECD, ALDH3A1, DUSP14, MAFG, SLC4A1, ORAI3, CIDEB, PCDHA10, ABHD18, CSRP2, RHOH, SLC47A1, NPL, ATP1B2, NHERF1, GPR171, VGLL4,
PRDX1, LIN7A, BRD2, PAFAH1B2, SEC22B, PLCG2, PBXIP1, ADGRD2, SLC25A20, PVALB, GNB5, BCAS3, HCLS1, ABHD3, ETNPPL, GMIP, MAP1LC3B, QPRT, ZNF671, ALDH1L1, RETREG1, ETV5, APCS, TICAM1, CLIP4,
CD96, ACTR8, SHARPIN, LXN, BDKRB2, VILL, EEIG1, PRODH2, TM9SF2, TSPAN5, IFFO1, APOC2, CTF1, TMBIM6, KITLG, SNRNP35, NLRX1, CTSA, DUSP4, ANO10, ARHGEF2, TEX261, P2RX5, TMEM41B, NOCT,
F9, CTSW, AEBP1, NQO2, ZNF665, SRPRB, P3H1, CD47, DLST, TERF2, IL17RA, TOR1B, HSPA5, ATXN2, FAM169A, JTB, DTNA, EPHX1, PLA2G15, IBSP, CD37, PPDPF, CTSZ, ARFIP2, AK6,
PARD6B, ZDHHC24, DPF3, PROZ, H2BC12, ELAVL3, FNBP4, TMEM9B, PRKACB, MBL2, ATP6V0E1, IL2RA, RCN1, MPO, ELP3, COQ10B, DDB1, OGDHL, DRAP1, MTTP, FDX1, CYFIP2, ZNF212, CRYGB, TBC1D9,
DIO3, PHF11, FASTKD5, PSMD7, TRH, GNL3L, RAB8A, LIPC, PLIN2, NCKAP1L, GATA3, SELENBP1, SULT1A2, SLC3A2, GRINA, SLC35B1, STC2, RHCG, TIMP2, ARHGAP25, TMCC1, SSBP1, APOL2, CASP8, MAGED2,
COPB1, UGT1A10, CHMP1B, STAP2, MAGT1, ACAD10, BGN, HSPA1B, VAMP8, FDXR, CD59, CCR1, GNL1, HABP4, USP47, MUC13, CYBB, STK4, C4BPB, RBM4, VNN2, APOM, ASH1L, MUC4, SLC1A2,
BHMT2, SPI1, NCOA2, PSMD1, FBXW7, RAB5IF, PDPN, BAALC, GRAP2, TNFSF9, CD55, ZNF652, COX7A1, RHCE, TMT1A, PLK2, APEX2, HPD, SFRP5, POMT2, ERCC6, RHAG, CHAMP1, HERC6, NINJ1,
KRT36, ZGPAT, OCEL1, ITIH1, C8B, FCGR3B, TSLIG3A, SRSF6, ITIH2, LNPEP, RAMP1, SERPINF2, ZKSCAN2, LOC127933115, MARCO, VWF, RAP2B, HLA-DOA, SLC39A7, MT-ND5, CTR9, PRB3, CEMIP, ZNF430, ST3GAL1,
ERGIC2, GPKOW, TTPAL, TMEM132A, KYNU, CST7, GRIA1, STAU2, OXSR1, CLTC, ZNF195, SELENOP, ALDH1A1, DBN1, CYP11B2, TPD52L2, TTC4, CETP, CATSPERH, XAF1, STOM, ANKRD37, COPG1, HPCAL4, SP140L,
GORASP2, INPP5D, PTPRG, SDK2, SPOCK2, SEC61A2, B4GALT1, TM9SF3, APOBEC3C, PLEKHA2, ANK1, GATC, SPARCL1, GLB1, GSTK1, LHX6, SPRR3, PIK3R3, CFHR3, HACD3, ARMCX3, GABRD, TBL1X, LMTK1, SLC50A1,
IL19, CA5A, TERF1, SERPINE2, NKX2-5, RAB26, GSK3B, EPCAM, SKIC2, DKK1, TPMT, NR1I3, RNF123, PTGES, LMF1, FTH1, CYTH4, MSI1, FGF20, TFCP2L1, BCL2L1, TMEM74B, POMGNT1, DERL1, KRT19,
UBXN4, ATP6V0A4, CNTNAP1, FMNL1, SLC2A9, GTF2H1, RETREG2, HSD17B2, AOX1, RHBDD3, NAA15, AHSG, SH2D2A, ORMDL2, PIR, UPK1A, GBA1, UBQLN2, UBE2G2, INPP5J, AP5S1, UBXN7, TMEM40, ZHX2, SET,
DRAM1, FGFR1, EPB42, ODF2, RGS3, TFE3, BPIFA1, RAB17, MRPL57, TUBA8, CFI, ELOF1, CLK4, CDR2, PTDSS2, GLIPR1, SLC31A2, S100A12, ATP6V0C, S100P, DERL2, STARD7, CACNG2, CNOT2, DDX27,
NPY5R, RHBG, SBDS, MRPL18, FTSJ3, SLC22A5, H2AC7, TDO2, TRIM22, SQOR, KIZ, SNTB1, TNFRSF12A, MAT2A, POMP, NPIPA6, FUT5, MMP9, SPATA2L, GMPPA, MASP2, POU2F2, ADORA3, BFAR, AKR1D1,
CX3CR1, KCNJ6, ANKRD11, STAB1, TOMM22, STIMATE, NRN1, AP1G1, LAIR1, PSG7, ARCN1, SMU1, TMEM184C, DYNLT3, PYHIN1, IPPK, B4GALT2

Decreased expression (610):
CDC45, HMG20B, SCYL3, ATP11B, PSRC1, CCNB2, LBR, CDC20, DCK, UBE2C, FBXO5, FIRRM, KIF14, KIF11, TOP2A, TLE1, KRT14, INTS3, CDK1, C1QBP, SDHAF3, LSM7, KIF4A, ERCC6L, AURKB,
SPC25, SKA1, CCNA2, BTBD2, KIF15, STMN1, LSM6, SUV39H1, IMPACT, MAD2L1, SNX7, SGK1, NLRP4, PBK, CENPE, MYBL2, PCNA, NEK2, PALB2, STOML2, RPS5, CEP55, CIRBP, CRYBG3, HMGN2,
HJURP, PLK1, PTTG1, MED15, STIL, CDK2, CKS1B, GINS2, H2AJ, CDC25C, DBF4, CENPA, CDC42EP3, RSBN1, CETN3, ST6GALNAC2, PLK4, PEX7, NUP85, KIF20A, TIMM9, AURKA, HMMR, CENPI, TTK,
NDUFS7, PIMREG, ABHD17A, WDHD1, UBA2, CDCA4, POLE2, LSM5, HDAC3, NUSAP1, PCF11, NCAPH, HADH, PITX2, ZNF518A, CHMP4B, TOGARAM1, RPA3, ASPM, CDCA8, ITGB3BP, FOXM1, KYAT3, PPP4C, CHAF1A,
E2F8, SNRPA, BIRC5, MEX3D, KIF23, MYG1, PSME3IP1, SLC25A24, POLD1, EZH2, DLGAP5, PARG, IMPDH2, PADI1, PIGN, S100PBP, PSAT1, MBIP, NUP62CL, KIF18B, SPDL1, KIF22, THAP10, FPGT, ACYP1,
DHX57, SIRT1, EXOSC5, CYCS, MMS19, KIF18A, ARHGAP11A, TMEM267, PPM1G, CACTIN, ARB2A, DARS2, NCAPD2, RBL1, IPO4, LRRC31, APPL1, PAEP, PFDN2, TRAP1, UBXN6, BTAF1, ASF1B, COX16, DNA2,
OCRL, NPM3, OIP5, VRK1, SGMS1, PLSCR1, POLD3, STARD13, HOXB9, AKR7A2, RAD51AP1, NUDT2, FOCAD, ZNF282, ZDHHC6, DSCC1, TBC1D12, DSN1, PARPBP, ESPL1, GTF2IRD1, MCMBP, NTHL1, POLR2E, FLG,
POLK, TSPAN12, CBY1, POLR2M, CCNB1, GINS3, MLST8, EPHB2, PFN1, DUT, TMA16, YEATS4, STAC, RNPS1, RFC3, TACC3, UBE2S, TENM3, LTN1, PIP5K1C, CLPP, PCBP1, RAD51, ARMCX5, EIF4ENIF1,
CDK4, SUPT5H, DOCK1, NOX1, TAF5, CCNF, CENPS-CORT, PI4KA, CTDNEP1, DGCR6L, GTF2F2, RSU1, TRIP10, H1-10, MFSD12, BCOR, IQCE, CYREN, TUBGCP2, ANAPC1, ADGRA2, PLGRKT, THOP1, CTNNBIP1, DAZAP1,
CASP8AP2, ZBED8, GEMIN2, GPHN, TUSC3, TUBA3E, PRELID3B, ASCC2, TNIP3, CAMK2N1, ENC1, NSD2, EDIL3, DPYD, TMEM109, TRAPPC11, PAIP2B, SIGMAR1, ADNP2, DUSP2, TRMT5, TARBP1, TMEM231, CCNL2, MIOS,
NEK3, AHCTF1, GMNN, ID4, APEX1, MIS12, DTYMK, ANKRD10, ASXL2, ETAA1, HMGN4, UBE2E3, FANCI, RAD54L2, XRCC4, RPL11, HMGB2, DHPS, PNPLA6, WDR47, SEPTIN10, PDE8A, GNB2, CAMKMT, NHLRC2,
CD320, RPL10A, CT55, CAAP1, FBXW4, ARPC1A, KATNA1, RASAL2, EXO1, HOXA2, NES, NUP54, ILF2, POLA2, PHF10, ACTA1, SMYD3, TUBGCP3, PLP2, FANCG, AGPAT1, NDUFA7, NIPSNAP2, GPATCH1, TBPL1,
GET1, ALDH7A1, AKT3, NCAPD3, TEX30, PDSS1, HSD17B11, ZXDC, PLCB3, ZNF813, HNRNPM, ACTL6A, INPP5F, MTX2, THAP12, ARHGEF11, CDKN3, ZNF302, NRIP1, FBL, MATCAP2, SVIL, ACOT7, B4GALT3, SLC27A3,
PBX3, TBC1D8, POGK, BET1, LMNB2, RAP1A, RAD54L, CENPM, NOTCH2, POLE, NDN, PLEKHJ1, CEBPD, RPS6, ABCC4, SLC25A16, SUPT16H, CENPN, NSMCE4A, MCM9, MYDGF, CD1D, TNNT1, MKI67, ATOH1,
MCM5, SPAG5, CENPF, BORA, FLNA, RMI1, POT1, NUDT11, TOMM34, NCAPG2, RPL29, TTLL1, CDC25B, PMM1, TRIM28, GTSE1, ID1, TBX19, DNMT1, TPX2, PIGK, NUDT19, EGR3, CKM, CDT1,
NIF3L1, MELK, WASF2, KDM1A, PRPS2, ACP3, NDUFB6, PYGB, MELTF, LINC02762, PPP4R3B, HNRNPCL1, TAOK3, ZNF280D, RAD54B, LRRC20, MAP3K4, CD1C, TTC19, NCAPG, EML4, TJP3, METTL18, MON1B, HOXA5,
NUP107, EXOSC10, HS3ST3A1, RANBP1, MLLT3, DZANK1, ARHGAP19, RBMS3, MDFIC, NAGA, FNBP1L, NCOR1, GIT1, TMEM254, WDR18, IFT22, AGPAT5, ZMIZ1, NUP93, CMC4, EVL, MYH2, CBX5, PTPN13, CENPC,
MB, TCFL5, IFT81, NOD1, EGR1, CLEC10A, TASOR, SCAMP4, DPYSL2, PARP16, PPP2R2D, DERA, CKAP2, HIRIP3, PRC1, MORC3, UGT2B17, SMC4, MCM7, SOX11, SSRP1, GOLGA8F, NME7, CA9, KLHL2,
PPP2R1A, DDX50, ZNF318, CHRNA5, IGFBP6, CEP112, NFE2L3, MAP2K2, PUM3, BLZF1, DONSON, ATP5PB, DUSP5, SULT1E1, YKT6, IGSF3, PSPH, MYOT, GNB1, GSPT2, CEP15, XRCC6, UQCR10, DBNDD2, PDZK1IP1,
RPS9, FAT4, RAMP3, NCLN, RHOT1, EXOSC8, FIG4, MAD1L1, PDZRN3, ORC5, PLAT, ANP32B, TDRD3, USP25, FCER1A, P2RY14, UFD1, CA3, AURKC, CD58, SRSF7, ZNF706, RALY, FARP2, MRPS14,
TUBG1, DOK2, BNC2, FLNB, DUSP11, FGD1, POGLUT2, TRDMT1, ANKRD49, LRIG1, CNOT1, KNTC1, UGGT2, DNAAF2, CIAO2B, GDF9, TCEAL9, CDK7, CCP110, LILRB4, NCKAP1, MRPL11, PTBP2, ASCL1, ZNF248,
ZNF260, THG1L, RPS7, COQ7, GUCY1B1, GCN1, NANS, WARS2, ICE2, NUP42, ZNF22, DDIT4, MCM6, GUCY1A1, CAMK1, CKB, GDAP2, CREB3L2, EFNB2, CITED1, ART3, HAT1, CFAP69, TNNC2, DEPTOR,
NUDT21, PRSS58, TSEN2, FBXL2, POLA1, TRIP13, DNAAF5, ATXN7L1, BRCA1, UBE2D1, SHCBP1, GNAI3, RAB23, CKS2, KCTD5, KCTD12, SHQ1, TSC22D1, HOXC13, MRPS2, CDCA3, STK25, RNF170, KLHL7, DGKH,
STX10, TCEA2, IP6K1, TBCB, THUMPD2, DHRS1, SPAG16, AAAS, DTWD1, TFPI2, UBR7, NOC2L, SNRPB, SFRP1, FBXO42, WDR91, MANEA, TUBB2A, R3HDM2, BUB1B, ELOVL6, GPR183, TEAD3, KIAA0586, TRAPPC2L,
GPN1, SRMS, REXO5, NFIL3, DTL, STX11, CUX2, PGM3, ZNF33B, PDLIM4
